Set: PIM2 knockdown 96h A549
Species: Homo sapiens
Database: Enrichr library L1000 Kinase and GPCR Perturbations
Set type: genes differentially expressed after knockdown, knockout, mutation or overexpression of the named gene
Resource: https://clue.io/

Up-regulated or higher (300):
CBARP, RANBP10, RCVRN, ETV2, AMN, MAPK4, PDE7B, PHF21A, GLP1R, OMG, TOP3B, FYCO1, GLRX, NTN3, MFGE8, NCF4, ZNF224, NKX2-5, ZNF518A, LOC100093698, CDON, PDE4B, PUS1, ST13, KCNA6,
FAM215A, MRPS11, MGAT1, DLX4, MFAP1, PLEKHG3, PIDD1, NPRL3, CACNA1E, ACSL6, MGAT4C, CSHL1, ADAM2, BAIAP2L2, GPR162, EGLN2, ANKS1A, LILRB3, EIF4G1, MAPK8, HS2ST1, GSK3A, ADAR, HCFC1, NAIP,
KIAA1614, SLC2A11, HOXB8, LCT, TAPT1, LPCAT3, GABARAPL2, PPP1R10, POTEKP, SIGLEC7, IL3RA, RFX1, RBFOX2, CEBPA, CSH1, B3GNT4, HCN2, IFI44, SLC9A3, CCDC88C, STEEP1, TNFSF11, CYRIB, GUF1, MAP3K7,
TBC1D30, BEST1, TARS2, EWSR1, CCDC47, SNRPD2, HRH3, STXBP5L, SNRNP70, KLK13, TAF1, BMP3, ERN1, TAC3, HS6ST1, PTPRD, DKFZP434A062, TBXT, CHRM4, RNASE2, CHRM3, BMP2, ENTPD1, MED12, EPHB3,
TUT1, LDHAL6B, LRIT1, NDST1, ZNF81, SLC26A1, TAAR2, KLF11, SSTR3, AMOT, TSR1, NOTCH3, ASB7, CEBPE, ZNF236, CHRNB2, RBBP9, PDCD5, ARHGEF15, AKAP17A, TAS2R7, IL18RAP, SIGLEC5, HBEGF, CXXC4,
HSP90AB1, DBP, CTNNA3, FRAT2, ZNF419, CA5BP1, SLC4A5, SOX30, CCDC86, SLC35E1, REPS2, NGLY1, CRHR2, KCNC1, TEP1, CASP4, NDUFAF4, CST4, LOXL3, HEMK2, TAS2R14, MMP17, LOC100131532, EMSY, TLN1,
PRKACG, ZMIZ1, WHRN, ATN1, EPN1, TTC38, MAPK8IP1, TMEM165, SIGLEC8, CNNM2, LOC220594, IFNA6, TBX6, SLC16A8, HTR2C, ORC4, CD22, BCL3, TRIM52, SEC24D, LENEP, HPS6, POLR1F, CHMP1B, SUSD4,
SHC1, PRKCG, IGF2-AS, ASIC2, B3GALT5, CLK3, PAWR, MMP25, MGAT4B, PPWD1, CACNB2, CAV3, MTSS2, C11orf21, HECTD4, PREP, DEPDC5, KIF26B, HIGD2A, FER, CEP83, TUBB7P, ZNF484, FASN, CAMSAP1,
DOK3, TBC1D29P, RREB1, PCDHA10, HOXA3, ADAMTS7, TMEM8B, CSH2, ANKRD49, PHF14, GPR135, LINC00260, VANGL1, SERPINA3, PSMD5, SHISAL1, MST1L, MYO9B, RPS6KB1, TRBC2, AICDA, NADK, RAD51B, TTLL1, FEM1B,
MAPK10, ARL4D, ASIP, CAPN10, MYO1C, MPPED2, EGFR, LAIR2, MEF2D, SAP30L, TSHB, NUPR1, SEC63, C8orf44, PIK3C2B, EIF2B5, GALE, SNX11, CNOT2, ZNF862, CXCR1, CSF3, RAX, PPP2R5A, SCN8A,
CDK8, BMX, DNASE1, SREK1IP1, RING1, MARK3, ERO1B, ALG13, ATP5PB, DUX4L8, WDR41, BCL2L10, MYOD1, EDRF1, SLC12A5, RPS15, BCKDHA, FBXW10B, TPT1P8, NHLH2, SLC12A6, PIN1P1, MBD1, CBX8, HUWE1,
SHH, CTAGE9, TSPO2, AKAP13, PCDHB12, ITGAX, ZCCHC24, IL16, PAMR1, ZFHX2, VPS53, IL18R1, PRRC2A, EFNA2, ADRA2B, CHRNE, ZNF335, ATP4B, ZNF710, SYT12, VWA7, ARSD, ATP8A1, USP27X, EMX1

Down-regulated or lower (300):
PAFAH2, AOC2, CD28, RBMXL2, CCDC28B, EMC3, HNRNPUL2, ARHGAP24, SLC35A5, POU6F1, CLN5, HMGXB3, TAOK2, LOXL2, GTF2IRD1, CDC6, TNMD, NIPA2, GTF2F1, EDA2R, COPS7B, TRPC7, SLC22A6, SLIT1, AGPS,
LEPROTL1, IFT38, TYMS, CLN6, OXCT2, HLA-DRB4, KCND1, RPS28, DOCK5, KIFBP, MTHFR, UMOD, CCL24, PLK4, MEA1, SSH1, SH3GLB1, ADAM20, TEX264, PGM1, ATP1B1, IMP3, OXA1L, ABCB9, NAA80,
BORCS8, NOL4, DNAJC11, NUP205, SETD2, CHAF1B, OR7A17, MRPL46, TP53TG5, LINC01963, ARHGEF10L, MAP6D1, ZNF783, OGG1, PIWIL1, ACP5, ULBP2, WNT6, ATP6V0A2, ATP5IF1, WSCD1, LSM5, TPI1, C2CD2L, CROT,
ZWINT, SMIM14, BBLN, PLAC4, FGD6, POLR3K, CEP55, SLC7A8, MPPED1, GATD3, KDM3B, SLC27A5, GOLGA7, CRNN, GPRC5B, CAMLG, SYT13, ZNF654, FPR3, MPL, MLEC, GOLGA8G, PRDX3, KRT32, CPA1,
NCR1, LARP4, DEXI, PLSCR4, GP9, TOP3A, SERPINE2, PEX1, CCL21, BMPR1B, PRMT7, BBS7, UCHL5, CBX5, SPG7, RPLP1, PAK4, TRAFD1, EXOSC2, CENPI, BUD31, CDCA8, UNC5C, VSTM4, CACNA1B,
F12, FKBP1B, RMI1, SIM1, OSGEPL1, RAD51D, HAUS5, RNF40, SUOX, CGREF1, ERAP1, COQ8A, EVPL, PAX7, MYO1B, BHMT2, SCAMP2, COL19A1, RAI1, ZDHHC6, KIF18B, CRYBB2P1, RIF1, NIPSNAP1, ARID4A,
KCNA3, MRPS34, SPTBN2, HAP1, SLC25A10, PTPRJ, FANCG, ZNHIT3, TFPI2, KPNA2, NF2, TRIP12, ABHD11, CSK, RABL3, RASSF4, JPT2, E2F1, SEC24C, GMPS, ZIC4, SMAGP, TUBA4A, RECQL5, CTF1,
HAAO, STX17, ZFR, BMP6, GSN-AS1, CD2BP2, CCDC91, TGFB1I1, AOC3, GLI1, CTNNAL1, KHK, RECQL, LRCH4, CDH20, GRIN2B, ABCD2, STOML2, APH1B, TBL2, EIF2AK1, SAC3D1, VSIG10, C11ORF48, NUP107,
COTL1, IPO8, FBXO41, LCAT, ZNF506, TRAIP, OR7E24, IGKV1D-8, NHEJ1, RBM5, PARD6B, IQCK, RER1, WDR76, CD177, MCFD2, PTDSS1, CDC23, VGLL4, KNOP1, GIPC1, PRDX1, CTNS, FTCD, LRRC37BP1,
C1orf174, SKP1, SCG2, MATN1, RGSL1, SCIN, PPIL6, GSTM2, SCAND2P, SAP130, CXCR6, IARS2, PMS2P3, USP15, HSPA4L, CUL9, ARSJ, ALDH1L1, ACVR2B, NOL10, PTGDR, CACFD1, BTN1A1, IGHG1, ANKS1B,
NRG1, MEG3, BAZ2A, CBLL1, LOC81691, UBXN4, ATF6B, SUZ12, TBC1D9B, GPR31, FASTKD3, ERCC6L, NUAK1, IL1RAPL2, CD3G, CHRM2, MCM2, SP3, PLXNA2, KRT84, TBX2, LOC100129648, CCT2, NKX2-8, UBE3B,
RPS2, TMEM242, FLJ11710, NKX3-2, TKT, KPNA3, ELK4, GALR3, C19orf53, NEK2, LRRC75B, TGFBR2, PUF60, GDF15, DGKB, DNM1L, DHFR, ATG10, TGS1, PBLD, TTC12, FAHD2A, SYK, NET1, ATOSB
